Homoharringtonine_COLO 205
Homo sapiens, Harmonizome dataset Tahoe Therapeutics Tahoe 100M Perturbation Atlas

Homoharringtonine perturbation in COLO 205 cell line (Tahoe Therapeutics)

Set type: drug perturbation
Association: gene-drug perturbation associations by differential expression of gene following drug perturbation
Measurement: gene expression by RNA-seq

Increased expression (100):
LMO7 INTS6 LCN2 GCLC TXNRD1 CYP3A5 EFNB2 PTGR1 TRERF1 DDX60 CXCL8 KYNU DST SMAD3 AKR1C2 C6orf132 GULP1 ANXA2 DNAJC15 ITGA2 BIRC3 HNRNPU PLOD2 ASPH HNRNPA2B1
TRIO HSP90AA1 HOMER1 CTNND1 EZR KDM3B MAP3K5 APOL1 PLSCR2 SAA2 IMMP2L SAMD4A EXT1 PGK1 FAT1 LPP PLAUR DIAPH1 BCL2L1 EIF4G3 MCL1 HUWE1 IFNGR1 SLC39A11 TRIM69
CEMIP XDH EFNA5 EGLN3 CTNNA1 AHCYL2 NABP1 CRIM1 RDH10 HSPH1 ABCC3 TSHZ2 LNX2 HMGCS1 CEMIP2 SAA2-SAA4 TBL1XR1 SPIDR SOD2 LYN VWA8 EIF4G1 CAPN8 UTRN HSPA8
TEAD1 MYO5B SEPTIN9 EIF4G2 SET XPO1 DNAJC5 FHIT ANKRD36C ARRDC3 DTX3L WWOX NAMPT EHBP1 SDC4 MYO1E COXFA4L3 TMEM45B NCEH1 MYOF SFPQ ZHX2 TNIP1 TRIM44 STRIP2

Decreased expression (100):
- TPT1 (tumor protein, translationally-controlled 1)
- MBNL2 (muscleblind like splicing regulator 2)
- PTMA (prothymosin alpha)
- EPSTI1 (epithelial stromal interaction 1)
- HSP90B1 (heat shock protein 90 beta family member 1)
- SCD (stearoyl-CoA desaturase)
- B2M (beta-2-microglobulin)
- SPATA13 (spermatogenesis associated 13)
- LOC102724023 (glutamine amidotransferase class 1 domain containing 3B)
- HLA-B (major histocompatibility complex, class I, B)
- ZNF292 (zinc finger protein 292)
- ATP11A (ATPase phospholipid transporting 11A)
- NDRG1 (N-myc downstream regulated 1)
- SYNE2 (spectrin repeat containing nuclear envelope protein 2)
- PATJ (PATJ crumbs cell polarity complex component)
- RHOBTB3 (Rho related BTB domain containing 3)
- SLC12A2 (solute carrier family 12 member 2)
- IRS2 (insulin receptor substrate 2)
- LYZ (lysozyme)
- ERBIN (erbb2 interacting protein)
- GAPDH (glyceraldehyde-3-phosphate dehydrogenase)
- PPP1R15A (protein phosphatase 1 regulatory subunit 15A)
- JUN (Jun proto-oncogene, AP-1 transcription factor subunit)
- HSPA5 (heat shock protein family A (Hsp70) member 5)
- ANKHD1 (ankyrin repeat and KH domain containing 1)
- NT5C3A (5'-nucleotidase, cytosolic IIIA)
- KLF6 (KLF transcription factor 6)
- ARID4B (AT-rich interaction domain 4B)
- PHF3 (PHD finger protein 3)
- EIF1 (eukaryotic translation initiation factor 1)
- RRBP1 (ribosome binding protein 1)
- ITGA6 (integrin subunit alpha 6)
- PLA2G2A (phospholipase A2 group IIA)
- GFPT1 (glutamine--fructose-6-phosphate transaminase 1)
- SREBF2 (sterol regulatory element binding transcription factor 2)
- ZFP36L1 (ZFP36 like 1 zinc finger CCCH-type)
- NPSR1 (neuropeptide S receptor 1)
- H3-3B (H3.3 histone B)
- FNIP1 (folliculin interacting protein 1)
- SORBS1 (sorbin and SH3 domain containing 1)
- BCLAF1 (BCL2 associated transcription factor 1)
- SNTB1 (syntrophin beta 1)
- SRRM2 (serine/arginine repetitive matrix 2)
- AREG (amphiregulin)
- TUBB4B (tubulin beta 4B class IVb)
- DIAPH3 (diaphanous related formin 3)
- TOP2A (DNA topoisomerase II alpha)
- ZKSCAN1 (zinc finger with KRAB and SCAN domains 1)
- DDIT3 (DNA damage inducible transcript 3)
- ESRP1 (epithelial splicing regulatory protein 1)
- SETX (senataxin)
- MAP3K20 (mitogen-activated protein kinase kinase kinase 20)
- MKI67 (marker of proliferation Ki-67)
- KLHL24 (kelch like family member 24)
- PDIA3 (protein disulfide isomerase family A member 3)
- HLA-E (major histocompatibility complex, class I, E)
- ACTG1 (actin gamma 1)
- PHLDA1 (pleckstrin homology like domain family A member 1)
- UBC (ubiquitin C)
- ATP2C2 (ATPase secretory pathway Ca2+ transporting 2)
- UBR2 (ubiquitin protein ligase E3 component n-recognin 2)
- HDLBP (high density lipoprotein binding protein)
- GOLGB1 (golgin B1)
- S100A6 (S100 calcium binding protein A6)
- GNAS (GNAS complex locus)
- COPA (coat protein complex I subunit alpha)
- SEC31A (SEC31 homolog A, COPII component)
- SMC4 (structural maintenance of chromosomes 4)
- NRIP1 (nuclear receptor interacting protein 1)
- AP3B1 (adaptor related protein complex 3 subunit beta 1)
- ATXN1 (ataxin 1)
- B3GALNT2 (beta-1,3-N-acetylgalactosaminyltransferase 2)
- CBFA2T2 (CBFA2/RUNX1 partner transcriptional co-repressor 2)
- ARL6IP1 (ARL6 interacting reticulophagy regulator 1)
- RUNX1 (RUNX family transcription factor 1)
- NKD1 (NKD inhibitor of Wnt signaling pathway 1)
- VOPP1 (VOPP1 WW domain binding protein)
- COG6 (component of oligomeric golgi complex 6)
- RABGAP1L (RAB GTPase activating protein 1 like)
- CD2AP (CD2 associated protein)
- P4HB (prolyl 4-hydroxylase subunit beta)
- PDXDC1 (pyridoxal dependent decarboxylase domain containing 1)
- CHST11 (carbohydrate sulfotransferase 11)
- STAT3 (signal transducer and activator of transcription 3)
- RAB7A (RAB7A, member RAS oncogene family)
- PARP4 (poly(ADP-ribose) polymerase family member 4)
- PCK1 (phosphoenolpyruvate carboxykinase 1)
- TTC3 (tetratricopeptide repeat domain 3)
- RBM39 (RNA binding motif protein 39)
- CRYM (crystallin mu)
- ZBTB20 (zinc finger and BTB domain containing 20)
- ANKRD12 (ankyrin repeat domain 12)
- XRCC4 (X-ray repair cross complementing 4)
- FHIP1A (FHF complex subunit HOOK interacting protein 1A)
- RAB6A (RAB6A, member RAS oncogene family)
- DSCAM (DS cell adhesion molecule)
- SSH2 (slingshot protein phosphatase 2)
- LIMA1 (LIM domain and actin binding 1)
- SPATS2L (spermatogenesis associated serine rich 2 like)
- XAF1 (XIAP associated factor 1)
